PC12 Htt-Q74 Vs PC12 Htt-Q23 Upon 48 H Of Induction PMID28499347
Mus musculus, Enrichr library HDSigDB Mouse 2021

Study: PMID:28499347
Set type: gene signatures collected for Huntington's disease research
Resource: https://www.hdinhd.org/

Genes (690):
Kpnb1, Galnt3, Prkag2, Mipol1, Nhej1, Ccl7, Klhdc10, Hand1, Zfpm1, Th, Zc3h8, Dgat1, Mmd, Lrrc3, Kif26b, Pcdha5, Smim14, Nit2, Smpd2, Tsku, Mmab, Nlgn2, C1qtnf2, Rerg, Ifitm2,
Lrpap1, Sez6l, Patz1, Rsph1, Spr, Eef2kmt, Sgsm3, Bcl2l11, Cilp, Polr1a, Aopep, Fam20c, Fos, Spp2, Galnt10, Galnt6, Dbh, Ap3s1, Dkk3, Epb41l4a, Niban1, Pgf, Mtus2, Ppp1r13b, Hibch,
Inpp1, Cfd, Triqk, Ngdn, Grk6, Sdk2, Tmod4, Tk1, Slco4a1, Hmx1, Galnt9, Ahsp, Ikbkb, Fbxo8, Prkn, Qrsl1, Nppb, Krt8, Hadh, Slc37a1, Sdc4, Bok, Phc2, Ubd, Ppp2r5c,
Krt18, Pex5l, Creld2, Lcn2, Ranbp6, Dvl3, Cela1, Iqcb1, Plk3, Sfxn4, Pnoc, Csrnp1, Efemp2, Ppcs, Htatip2, Snrnp48, Rcc2, Trim47, Bmp7, Cfap53, Lztfl1, Cdk2ap2, Rbm4b, Map3k6, Pold1,
Nit1, Cdk8, Nrep, Tesmin, Cd74, Clpb, Wtip, Coq8a, Pinlyp, Sil1, Sncg, Chchd2, Fbxl20, Bhlhe40, Tle3, Hyal1, Egln3, Asphd2, Fkbp14, Id1, A4galt, Kcnip3, Tufm, Plbd2, Mcam,
Tmem102, Cth, Gsta13, Cyth3, Atg7, Pgap4, Abhd5, Ly6d, Hand2, Fads2, Gstm2, Abhd14a, Atoh8, Rassf7, Dync2i1, Irf2bpl, Selenos, Cimap2, Rph3al, Slc18a1, Vnn1, Sgsm2, Elof1, Sox12, Cacnb1,
Ctsd, Nsfl1c, Htra4, Ccdc28a, Tmed3, Ier2, Dusp1, Tapbpl, Rgs13, Atat1, Mgmt, Otub2, Chrna5, Gata2, Nuf2, Tyw3, Cdo1, Ldhb, Btg2, Htra2, Apobec2, Syp, Abhd2, Homer2, Kcnk3,
Capsl, Large2, Isyna1, Cygb, Gch1, Abracl, Fbxo9, Scg2, Dhx34, Gjd2, Mab21l1, Radil, Coro1a, Fbxw9, Tspear, Nudt6, Tmem86a, Nmrk1, Galm, Lipt2, Acat1, Snx15, Sec61b, Slc25a26, Iqgap3,
Akap14, Cbx2, Mab21l4, Hacd1, Ppfibp2, Chaf1a, Asic1, Emp3, Il15ra, Cdkn1c, Scx, Sgpp2, Golm1, Eml5, P2rx2, Smtn, Fem1b, Arsa, C1ql1, Slc31a1, Kcnma1, Acy3, Fahd2a, Tgif1, Litaf,
Rad52, Sctr, Pdlim4, Ift122, Sh3kbp1, Slc66a1, Ypel3, Rft1, Olfm1, Acsf3, Slc10a4, Dgkh, Tm4sf1, Furin, Dlg5, Galnt14, Nt5dc2, Cndp1, Col4a1, Tm4sf4, Mbip, Olfml2b, Ccdc22, Nsg2, Tax1bp3,
Rnf217, Slc26a11, Tmem255b, LTO1, Pfkl, Ascl1, Knstrn, Pkdcc, Ero1b, Celf3, Acot1, Atp6v1g1, Vamp1, Cep41, Cdk6, Pianp, Drc12, Doc2b, Abtb1, Grin2c, Parp3, Gse1, Socs3, Fasn, Rmi2,
Galnt11, Spag1, Slc33a2, Fgf11, Chchd2l2, Acot4, Chst1, A3galt2, Smpd1, Thap4, Gpr160, Hk2, Rnf34, Epb41l5, St8sia1, Emilin1, Sqor, Trim36, Zfand2a, Atcay, Spem1, Chrnb4, Mical2, Aurkb, Ivd,
Fitm2, Ift80, Fam13a, Cyren, Pcolce, Helq, Rfesd, Tmem147, Fars2, Maco1, Asl, Slit3, Atp1a1, P2ry12, Ndufv3, Rce1, Gpr146, Fbxl4, Sirt3, Clmn, Rbp4, Spdl1, Chrna3, Tmem220, Cyb561,
Gnaq, Osgin1, Ptbp3, Itga3, Kcnc4, Sez6, Rit1, Cxcl16, Clk2, Mccc2, Jund, Ret, Tmem179b, Prph, Cox4i2, Nrn1l, Lpcat2, Cdca7, Slc39a3, Parl, Slco3a1, Fam89b, Cxxc1, Igsf9, Spint2,
Mest, Enah, Slc29a1, Iah1, Armcx6, Gatad1, Rras2, Sdhaf4, Ampd3, Aqp11, Ece2, Scn3b, Nrn1, Cryab, Marchf4, Klhl35, Ephx2, Tmem51, Mcub, Tspan1, Bicc1, Por, Ifitm1, Hus1, Cerk,
Ptprr, Tdrd5, Bcl2l1, Ston2, Tjp3, Pdhb, Rai1, Armc9, Ifi44l, Bet1l, Magix, S100a3, Rbfox3, Plekhb1, Rara, Stap2, Adora2a, Dync2li1, Sh3yl1, Slc9a2, Syt17, Ano10, Tmem218, Tlx2, Lcmt1,
Plcd3, Tmem37, Ccdc174, C2cd4b, Casp6, Zmynd8, Daglb, Wnt6, C2cd4a, Crybb2, Loxl3, Fbxo45, Klf16, Tmem243, Fxn, Id3, Habp4, Ntsr2, Gmpr, Rcan1, Tub, Sema4c, Henmt1, Micall2, Phox2a,
Shc1, Sipa1l2, Dipk1a, Afg2b, Pask, Wnt10b, Gpr139, Fam222a, Cdc25b, Pln, Cspp1, Crym, Arhgef28, Sack1d, Thra, Asic4, Trim54, Plaat3, Arhgef3, Ssbp4, Bdh1, Rasd2, Unc50, Lingo1, Adm,
Sparc, Adprm, Hmgcr, Cryl1, Rassf6, Tbx4, Rheb, Cdk18, Dusp5, Taf12, Gadd45a, Cebpb, Vav2, Golga7b, Galk1, Rrh, Gabrb3, Eci1, Stox1, Pelo, Mtfp1, Gabarapl1, G0s2, Epha8, Ldlrap1,
Nhlrc1, Nob1, Bmyc, Stc2, Hspa2, Clic1, Ppfia2, Zc2hc1a, Mageh1, Tap1, Ghitm, Skida1, Sod2, Actn1, Abca7, Olfml3, Luc7l, Ssc4d, Ctrc, Chgb, Pgm2, Akap11, Grk5, Gstk1, L3hypdh,
Plxnd1, Kif26a, Eola1, Glrx, Acy1, Elp6, Mocos, Gstm7, Plin5, Slc29a4, Ddc, Ddit4, Dlk1, Agtr2, Hmgcll1, Marchf3, Kctd13, Ccnd1, Add3, Mcm3, Pi16, Tpbgl, Exo5, Ppp2r5a, Drc4,
Pxmp4, Slc35d3, Tead1, Tnfaip8l2, Egln1, Uros, Snca, Auh, Kifc3, Snai2, Ephx1, Shisa2, Phlda2, Tmem63c, Arl6ip1, Hmces, Sqle, Klhdc8b, Ajuba, Mterf4, Rab20, Hmgcs2, E2f1, Crat, Vasn,
Gpr22, Rspo1, Mx2, Disp2, Plxdc1, Atp6v1b2, Osbpl10, Akap8l, Tle2, Epas1, Tln2, Metap1d, Letm2, Rgl2, Ngfr, Orc6, Tmem64, Tmem121, Rasl11a, Hes1, Mbd1, Ech1, Uba7, Hoxc8, Pigv,
Parva, Fam171a1, Slc2a1, Gstm5, Clk4, Lpl, Fam163a, Actl9, Ninj1, Ccny, Mycn, Gmppa, Scg5, Tcea3, Dixdc1, Snap25, Brinp2, Lmbr1, Stim2, Tmem205, Gpx8, Heatr5a, Tesc, Slc26a4, Vegfa,
Eaf2, Egfl8, Dnaaf4, Alad, Dok4, Serpinf1, Abraxas1, Procr, Ptpn18, Utp15, Cdc6, Fam162a, Cd9, Tmem132e, Irs2, Rgs4, Hnrnpdl, Cbln1, Pcdh1, Tspan15, Rpusd4, Trpv2, Fignl1, Tmem54, Utp23,
Kcng2, Arhgef26, Hoxd4, Sirt4, Klf10, Styxl1, Irf7, Pdp1, Bdh2, Chchd6, Fam117b, Mdga1, Pcolce2, Prkca, Zfand6, Scube1, Npy1r, Capn3, Stard3nl, Tmem158, Etv4, Il20ra, Lmln, Lrfn5, Apool,
Smarcd2, Ppp1r3b, Itpk1, Rsph6a, Lrrc42, Mis18a, Lancl1, Sgk2, Tpd52l1, Serpine1, Tagln2, Pde3a, Nnmt, Morn2, Dnm3, Rbm4, Mcm6, Spaca6, Kcnn3, Rab27a, Tdrkh, Sytl4, Nsg1, Osgepl1, Stk32c,
Man1a2, Wfdc6a, Fastk, Strada, Srebf1, Lrrc52, Bmp2, Pstk, Inpp5j, Arnt2, Slc35d2, Stac, Desi1, Cxcl14, Gjb5
